Organism: Homo sapiens
Source: Enrichr library L1000 Kinase and GPCR Perturbations
Set type: genes differentially expressed after knockdown, knockout, mutation or overexpression of the named gene
Resource: https://clue.io/

Up-regulated or higher (300):
ACOT11 ACOXL ACR ACSL6 ADAMTSL2 ADRA1A ADRA1D ADRB1 AGBL2 ALDH7A1 ALX3 AP4E1 ARNT ASCL2 ASIP ATP1B4 ATXN3L AVP AVPR2 B3GALT1 BLZF1 BOK BPNT1 BTF3P11 BTN2A2
C13ORF41 C22orf31 C2orf42 C3orf36 C5AR2 CAB39L CACNA1E CACNA1G CACNA1I CADM4 CCDC40 CCDC57 CCDC82 CDH20 CDH9 CDKL5 CHMP6 CHRNA4 CLDN14 COL19A1 CPLX2 CRACDL CRHR1 CRHR2 CRYBA1
CRYBA4 CRYGC CSNK1D CTAGE11P CXCL2 DCAF4 DELEC1 DOCK6 DOCK9 DRD3 DRD4 DRG2 EDA ERAP1 EXOC6B EXOC7 EXOSC1 FAM149B1 FBXO24 FGD1 FGF3 FGF8 FLJ13224 FLJ21369 FNDC8
FOXD2 FOXD3 FOXO4 FSCN2 FZD8 FZD9 GABRR2 GARNL3 GCKR GCM2 GID4 GIPR GLP2R GLRA1 GLRA3 GNAT1 GNRH1 GP5 GPATCH2L GPR162 GPR37L1 GRID2 GRTP1 GSC2 GUCY2D
H2AC15 H3-4 H4C7 HCG9 HCRTR1 HIC1 HIF3A HNRNPA3P1 HOXB8 HOXD12 HPS1 HR44 HSD17B14 HTATSF1 IFNA2 IL23A INTS14 IQSEC2 IRGC ITM2B KCNAB3 KCNH1 KCNH6 KIF25-AS1 KLHL22
KLHL9 KLK15 KRT19P2 LOC257152 LOC57399 LOC729799 LOC80054 LRRC23 MAGEB3 MAGIX MAPK4 MAPKBP1 MAST2 MBL1P MC3R MED14 MED9 MIP MLN MORC1 MOS MPIG6B MROH9 MTHFD2 MTMR8
MTNAP1 MTNR1B MTUS2 MUSK MYEF2 MYL9 MYLK3 MYO7B NEU2 NIN NOP14-AS1 NPHP1 NPVF NRDE2 NT5M NUDT7 NUDT9 OMP OPRD1 OR2H2 OR2J2 OR3A2 OSBPL7 OTUD7B P2RX2
PAPOLB PAPOLG PAX3 PAX4 PAX7 PCDHGA11 PCYT1B PDE6C PDX1 PEX16 PITPNM3 PITX3 PLA2R1 POU3F3 POU6F1 PPIA PPIAL4A PPP1R2C PPY2P PRDM11 PRKCQ PSD PSG11 PSORS1C1 PTH
PTPN21 PVT1 PYGO1 RAB11FIP2 RAB40A RAB9BP1 RAD21L1 RAI1 RAVER2 RBMXL2 RNF17 RNMT RPL23A RPL39L RPL41 RPLP0 RPLP1 RPS15 RPS18 RPS19 RPS23 RPS2P45 SAA3P SARDH SCN10A
SCRT1 SCTR SEMA7A SGCD SIGLEC8 SLC13A2 SLC49A3 SLC9A3 SLCO5A1 SMG7-AS1 SMIM14 SMIM2 SORBS3 SOX1 SOX14 SP3P SPATA1 SPATA31C2 SPATA31F2P SPATA6L SPICE1 SPIDR ST8SIA2 STAMBPL1 SYCE1L
TACR1 TAS2R9 TBC1D22B TBC1D2B TBX1 TBX4 TBX6 TDRKH TEX12 TEX13A THAP9 TLE6 TMEM238L TNNI3K TNP2 TONSL TPT1 TRAV8-3 TRBC2 TREH TRGV5 TRIM45 TRIM46 TRPC5 TSKS
TSSK1B TTLL5 UBXN1 URB1 USP27X VENTXP1 VIPR2 VSX1 WASHC5 WNT1 WNT6 WSCD2 XCR1 ZBTB3 ZFYVE26 ZNF225 ZNF3 ZNF343 ZNF549 ZNF749 ZNF771 ZNF81 ZNF839 ZPR1P1 ZXDB

Down-regulated or lower (300):
GFPT1, CHRNE, SFMBT1, CACTIN, MRPS34, PCDHB12, DIPK2B, ACTB, UBE3A, CDC5L, RTEL1, FGF6, TRAIP, MCM3AP, GINS3, TADA3, GSTCD, AMELY, PUF60, SLC66A3, KMT5A, B4GALNT1, DTL, CDT1, SSX7,
KIR2DS2, SLC75A1, TIMELESS, RNF126, TBC1D30, KLF12, MAGEB4, SLC35A1, ATG4A, RHO, GPR63, SPIN2A, TOMM70, RNF39, CLEC4E, CETN1, TCP10L, GAN, CLEC1A, PTPRJ, HOXC13, RIMS1, SIGLEC5, SPDEF, VAPB,
MCM10, IPPK, MSH6, DCAF17, PRO2012, SLC25A30, SMC4, PCDHB11, FANCA, CD33, DUSP6, PCSK7, RAD9A, PDS5A, ATG7, FAM76A, POLG, SUZ12P1, CENPN, TAAR3P, PARD6B, ELAVL2, TMF1, FBXO41, FEV,
MAN1A2, RRM2, GYPE, ROCK2, DIAPH2-AS1, PREX2, DAZAP1, SEC22A, GRM6, DLD, ZNF695, LOC100128640, WRNIP1, NEUROD4, PCNX1, FOXP3, MLEC, HUWE1, TSC22D2, CENPO, NSD1, SP1, KIF5C, SH3GL1, PRODH2,
POP4, PTPRN, BAZ1B, KCNB2, CDC6, ZNF253, SP140, F12, BUB1, FZR1, DHDDS, SLC39A9, HJURP, TXK, ILK, MAPK3, SLC6A6, CNOT9, SLC17A2, ATF7IP, JPT2, CRYGA, LRRN2, NUP54, MOGAT2,
MAP2K2, DENND2D, PKMYT1, CDK4, KLC2, ELK4, SBNO1, ZNF528, NUP188, ZNF613, RFC1, RAD51, HFE, SYT2, RRH, DNAJC9, KIF2C, LOC100131510, TAF1, CHRNB3, H2AX, ATF7, METTL1, FARS2, MMP27,
YIF1B, KIR3DX1, BCL7B, ATAD3A, KIR2DL5A, ENOPH1, RGCC, CST8, EYA3, MAP3K14, CALCR, ADAM20, NUP214, CXCR1, PCDHB6, NCAPG, CASR, CDC25A, SNTB2, LGALS4, ULK4, GRIK5, NCLN, GVINP1, PKN2,
CFAP70, TFDP3, SLC19A1, SIRT6, CENPM, PPP2R5E, SLC11A2, RNGTT, KIR2DL2, PFN1, NUP205, PCDHB13, ELOVL6, SUV39H2, SLC25A22, OSM, FAM182B, CNGB3, UBA6, CTNNA3, FOXE3, BUD31, CCNF, SPN, ELL,
RPL24, VPS45, ZNF280B, TSFM, UMPS, LRRC37BP1, SENP6, GEMIN7, MADCAM1, RPN1, FAM186A, SCFD1, BNIP1, COPS4, STOML1, GABRD, TLR6, USP15, KIR2DS5, FAM204A, MRPL12, CHAF1A, ADAMTS3, CFL1, TIPARP,
THOC7, GPR107, PDPR, PCDHB1, ARHGAP35, KIF20B, KCNJ14, ADCYAP1R1, FAM20B, ICMT, FPR1, RREB1, NAA80, SLC66A1, RNPS1, MLLT10, B4GALT2, HAUS5, BCL2, TMCO1, TAPT1, SRBD1, ANKRD34C, HTR1F, ZNF639,
NEIL3, PKD2L1, AMBN, TIMM17A, BRCA1, IKZF2, ELP1, HTT, KRT35, WDR4, HCFC1, ANAPC13, RPL30, SLCO1A2, AKAP5, CHD5, PSG9, P2RY1, E2F1, COX10, CD160, TOP3A, ASH1L, CMC2, ANKRD40,
HRAS, RRP8, RANBP3, DGCR5, HECW1, LARP4B, INPP1, PCDHA2, HGH1, PRPF4, OR7E24, GRIN2B, GNA11, ZDHHC3, RPL19, KCNJ9, LETM1, AKIRIN2-AS1, OR5I1, DLGAP2, KIAA0319, EXOG, PLK4, MRPL20, HOXA7

Gene set: SGK1 knockdown 96h HT29
